BML-277
Homo sapiens, Enrichr library Proteomics Drug Atlas 2023

Set type: proteins whose abundance changes after treatment with a compound
Resource: https://www.nature.com/articles/s41587-022-01539-0

Up-regulated or higher (148):
AASDH, ACTBL2, ACTR1B, ACYP1, AKIRIN2, ALG3, ALKBH3, ANGEL1, ANKLE1, APEX2, APLP1, ARHGEF35, ARL16, ATXN7L3B, AUNIP, AZGP1, BAIAP2, BBS10, BLOC1S3, BPTF, CCDC66, CCDC77, CCDC85B, CCDC97, CCT6B,
CD2BP2, CDC123, CENPH, CEP128, CHPF2, CKAP2L, CLK1, CLK2, CLK3, CPA4, CRCP, CRELD1, CRYBG2, DEF8, DENND5A, DNAJC10, DNAJC30, DROSHA, DUOX1, ETHE1, EWSR1, EXO1, FAM219B, FBXO44, FBXW9,
FICD, FIZ1, FJX1, FKBP14, FLNA, FRS2, FTL, FUNDC1, GLS, GLUL, GMCL2, GOLGA4, HOXB9, IFRD1, IGFBP6, KIAA1191, KIAA1586, KMT2C, LAMA1, LETMD1, LIMCH1, LRRC40, LSM10, LUC7L3, MEGF9,
MLPH, MOB3A, MPZL2, MSH5, NAA40, NAT9, NCBP2AS2, NEMP1, NES, NFATC2IP, NKTR, NPNT, NR1D2, NRBP2, NUDT7, PLA2G12A, POLH, PRKAA2, QDPR, RAB25, RAC1, RAD52, RANBP6, RELCH, RITA1,
RPAIN, RPL36A, RPS6KB2, SAXO6, SCNN1A, SESN2, SH2D5, SH3YL1, SLC25A40, SLC30A3, SLC35A1, SLC38A2, SMPD1, SNRPA1, SNRPB2, SPEG, SPIN2B, SPPL2A, SPPL2B, SRRD, STARD4, SUGP2, SYTL3, TACSTD2, TBC1D12,
TMEM222, TMEM223, TMEM39B, TMX3, TRAIP, TRAK2, TRIB1, TRIM14, TRMT11, TROAP, TSLIG1, TSPAN31, TSPAN5, TUT1, VCAN, VWDE, WDR73, WHR1, WNT10B, WSB2, ZNF428, ZNF669, ZRANB1

Down-regulated or lower (140):
ABCC5 ABHD4 ACAD11 ADGRF1 ADSS1 ALDH1A1 ANKRD10 ASAP3 BAIAP3 BBS7 BCORL1 BMPR1A BOK BTAF1 CAMKMT CASP2 CCDC112 CEMIP CEP72 COL6A6 CPNE5 CRYL1 CTSV DAP DEPTOR
DNAJA4 EGR1 EHHADH EIF4EBP2 ERICH1 ERVK3-1 FAM193B FANCD2 FBXL17 FKBP7 FRAS1 GCLC GNB1L GREB1 HELLS HMBOX1 HMGCR HSD17B7 HTATIP2 IL10RB ITGB1BP1 IVNS1ABP JAK1 KDM5B KLHL2
KLHL22 KLHL23 KLHL42 LACC1 LARP6 LMBR1 LRRK1 LUC7L MAGEB1 MAN1A2 MAX MBTPS1 MRE11 MROH6 MTFR2 MYCBP2 MYO18A NBEAL1 NBN NECTIN3 NOS1 NR1D1 NUDCD3 PCCA PCYOX1L
PEG10 PIP PLCD1 PLEKHA7 PLEKHA8 PM20D2 PPP1R14C PPP4R4 PRR3 PRRX2 PTOV1 R3HDM2 RAB37 RCBTB1 RIBC2 RNF19A RNF5 RPRD1A SDCCAG8 SEMA3A SEMA3C SENP7 SGCB SHFL SLC16A6
SLC39A8 SLC67A1 SLC6A17 SLX4IP SPTBN5 SREBF2 SRR STAT2 STXBP4 SUCO SULT1C2 SYNPO TBC1D32 TCEA2 TCTN1 TCTN2 TFAP2A TMEM134 TMEM175 TMEM62 TNS2 TPM1 TTC13 TTC8 TYK2
UBXN2B UHRF2 USP40 VASN VWA5A WRNIP1 ZBED6 ZBTB44 ZDHHC8 ZMYM4 ZNF280D ZNF444 ZNF567 ZNF865 ZSCAN31
